Gene set: Fenofibrate_MIA PaCa-2
Species: Homo sapiens
Database: Harmonizome dataset Tahoe Therapeutics Tahoe 100M Perturbation Atlas
Description: Fenofibrate perturbation in MIA PaCa-2 cell line (Tahoe Therapeutics)
Set type: drug perturbation
Association: gene-drug perturbation associations by differential expression of gene following drug perturbation
Measurement: gene expression by RNA-seq

Increased expression (100):
- HSPA5 (heat shock protein family A (Hsp70) member 5)
- HSP90B1 (heat shock protein 90 beta family member 1)
- HSP90AB1 (heat shock protein 90 alpha family class B member 1)
- PTMA (prothymosin alpha)
- TMSB4X (thymosin beta 4 X-linked)
- GAPDH (glyceraldehyde-3-phosphate dehydrogenase)
- CANX (calnexin)
- GPRC5A (G protein-coupled receptor class C group 5 member A)
- UBC (ubiquitin C)
- LDHA (lactate dehydrogenase A)
- SLC38A2 (solute carrier family 38 member 2)
- EEF1A1 (eukaryotic translation elongation factor 1 alpha 1)
- EEF2 (eukaryotic translation elongation factor 2)
- CALR (calreticulin)
- RAI1 (retinoic acid induced 1)
- PGK1 (phosphoglycerate kinase 1)
- VIM (vimentin)
- DYNC1H1 (dynein cytoplasmic 1 heavy chain 1)
- TMSB10 (thymosin beta 10)
- DLG1 (discs large MAGUK scaffold protein 1)
- GARS1 (glycyl-tRNA synthetase 1)
- ENO1 (enolase 1)
- HNRNPA2B1 (heterogeneous nuclear ribonucleoprotein A2/B1)
- APP (amyloid beta precursor protein)
- ERO1A (endoplasmic reticulum oxidoreductase 1 alpha)
- OGA (O-GlcNAcase)
- YWHAE (tyrosine 3-monooxygenase/tryptophan 5-monooxygenase activation protein epsilon)
- EZR (ezrin)
- NPM1 (nucleophosmin 1)
- POTEF (POTE ankyrin domain family member F)
- KDM3A (lysine demethylase 3A)
- DNAJC5 (DnaJ heat shock protein family (Hsp40) member C5)
- UAP1 (UDP-N-acetylglucosamine pyrophosphorylase 1)
- CSDE1 (cold shock domain containing E1)
- YWHAG (tyrosine 3-monooxygenase/tryptophan 5-monooxygenase activation protein gamma)
- PDIA6 (protein disulfide isomerase family A member 6)
- AHNAK (AHNAK nucleoprotein)
- SET (SET nuclear proto-oncogene)
- SYNCRIP (synaptotagmin binding cytoplasmic RNA interacting protein)
- P4HB (prolyl 4-hydroxylase subunit beta)
- PABPC1 (poly(A) binding protein cytoplasmic 1)
- ANKRD11 (ankyrin repeat domain 11)
- TOP1 (DNA topoisomerase I)
- FMNL2 (formin like 2)
- ACTG1 (actin gamma 1)
- ZNF292 (zinc finger protein 292)
- RACK1 (receptor for activated C kinase 1)
- HSPA9 (heat shock protein family A (Hsp70) member 9)
- HSPD1 (heat shock protein family D (Hsp60) member 1)
- RPL3 (ribosomal protein L3)
- ANXA1 (annexin A1)
- WDR45B (WD repeat domain 45B)
- YBX1 (Y-box binding protein 1)
- RAB1A (RAB1A, member RAS oncogene family)
- MYOF (myoferlin)
- LMAN1 (lectin, mannose binding 1)
- WSB1 (WD repeat and SOCS box containing 1)
- RPL4 (ribosomal protein L4)
- PKM (pyruvate kinase M1/2)
- RBM39 (RNA binding motif protein 39)
- PIAS2 (protein inhibitor of activated STAT 2)
- RTN4 (reticulon 4)
- PPP1R15A (protein phosphatase 1 regulatory subunit 15A)
- ARL6IP1 (ARL6 interacting reticulophagy regulator 1)
- SMG1 (SMG1 nonsense mediated mRNA decay associated PI3K related kinase)
- GOLGA4 (golgin A4)
- RABGEF1 (RAB guanine nucleotide exchange factor 1)
- EIF4A2 (eukaryotic translation initiation factor 4A2)
- APLP2 (amyloid beta precursor like protein 2)
- GBE1 (1,4-alpha-glucan branching enzyme 1)
- TNFRSF10B (TNF receptor superfamily member 10b)
- FTL (ferritin light chain)
- HSP90AA1 (heat shock protein 90 alpha family class A member 1)
- HDLBP (high density lipoprotein binding protein)
- RAD23B (RAD23 nucleotide excision repair protein B)
- SPAG9 (sperm associated antigen 9)
- PPP2R2A (protein phosphatase 2 regulatory subunit Balpha)
- HNRNPU (heterogeneous nuclear ribonucleoprotein U)
- UBR4 (ubiquitin protein ligase E3 component n-recognin 4)
- EEF1G (eukaryotic translation elongation factor 1 gamma)
- CTNNA1 (catenin alpha 1)
- ENO2 (enolase 2)
- EIF3A (eukaryotic translation initiation factor 3 subunit A)
- PRKDC (protein kinase, DNA-activated, catalytic subunit)
- MORF4L2 (mortality factor 4 like 2)
- LOC112694756 (uncharaterized LOC112694756)
- SBF2 (SET binding factor 2)
- CNOT1 (CCR4-NOT transcription complex subunit 1)
- EIF1 (eukaryotic translation initiation factor 1)
- TRA2A (transformer 2 alpha homolog)
- RPS4X (ribosomal protein S4 X-linked)
- RPS3 (ribosomal protein S3)
- FTH1 (ferritin heavy chain 1)
- FNIP1 (folliculin interacting protein 1)
- XPO1 (exportin 1)
- GCNT2 (glucosaminyl (N-acetyl) transferase 2 (I blood group))
- EIF4A1 (eukaryotic translation initiation factor 4A1)
- YEATS2 (YEATS domain containing 2)
- KMT2C (lysine methyltransferase 2C)
- PLK2 (polo like kinase 2)

Decreased expression (100):
TP63, PSD3, HLA-B, MT2A, SEMA3A, RIGI, WARS1, NFAT5, PARP14, CD44, IFIH1, CADM2, IFIT3, BCAR3, EIF2AK2, ZBTB38, STAT1, PLSCR1, ASAP1, SEMA3C, DDX60L, IMMP2L, DPYD, PTPN12, TFPI,
SP100, IFIT2, ZDHHC14, EGR1, PMP22, IFI6, RNF213, BICD1, ZC3HAV1, RAB27B, GCLM, NT5E, TRIM56, TGM2, PDE10A, WWTR1, LOC102724023, SLC25A37, MT1E, CAPRIN2, ZSWIM6, RPL35A, ECE1, SPIDR, HMGA1,
RASSF8, ISG15, SMURF2, CFAP299, CMIP, SLC20A1, RUNX1, RPL36, HELZ2, SAMHD1, EIF4G3, DPH6, RPL38, PNPT1, KPNA4, SDCCAG8, TPRG1, CFLAR, BPTF, SDK1, SVIL, HDAC9, NEK10, CDCP1, PMEPA1,
BIRC3, FERMT1, FOXP1, SERPINE1, NR2F1, NPAS2, KMT2E, HERC6, PHLDA1, PHF14, XAF1, ZNFX1, ZMYND8, ARHGAP5, IQCJ-SCHIP1, OSMR, RPS2, RPS28, PRH1, HPCAL1, RAD51B, RPS21, DNAH14, SGK1, RPL36A
